CPC011 PC3 6H-ranolazine-10.0
Homo sapiens, Enrichr library LINCS L1000 Chem Pert

Set type: genes differentially expressed after treatment with a drug or compound
Resource: https://clue.io/

Up-regulated or higher (15):
- ABCC8 (ATP binding cassette subfamily C member 8)
- ATP2A3 (ATPase sarcoplasmic/endoplasmic reticulum Ca2+ transporting 3)
- BAZ2A (bromodomain adjacent to zinc finger domain 2A)
- C1orf54 (chromosome 1 open reading frame 54)
- CASP10 (caspase 10)
- CD80 (CD80 molecule)
- CDC25A (cell division cycle 25A)
- CEP104 (centrosomal protein 104)
- DDX27 (DEAD-box helicase 27)
- DEFB1 (defensin beta 1)
- HEXA (hexosaminidase subunit alpha)
- HTR5A (5-hydroxytryptamine receptor 5A)
- LAP3 (leucine aminopeptidase 3)
- MEST (mesoderm specific transcript)
- ZNF91 (zinc finger protein 91)

Down-regulated or lower (37):
- ENDOU (endonuclease, poly(U) specific)
- CDKN2D (cyclin dependent kinase inhibitor 2D)
- BCR (BCR activator of RhoGEF and GTPase)
- KCND3 (potassium voltage-gated channel subfamily D member 3)
- CAPZA2 (capping actin protein of muscle Z-line subunit alpha 2)
- ABCG4 (ATP binding cassette subfamily G member 4)
- DYNLT3 (dynein light chain Tctex-type 3)
- AHNAK (AHNAK nucleoprotein)
- BMAL1 (basic helix-loop-helix ARNT like 1)
- DENND1A (DENN domain containing 1A)
- ALDH7A1 (aldehyde dehydrogenase 7 family member A1)
- BCKDHB (branched chain keto acid dehydrogenase E1 subunit beta)
- HOXA11 (homeobox A11)
- BBS4 (Bardet-Biedl syndrome 4)
- CAPG (capping actin protein, gelsolin like)
- CCL18 (C-C motif chemokine ligand 18)
- CFLAR (CASP8 and FADD like apoptosis regulator)
- GH1 (growth hormone 1)
- COPE (coat protein complex I subunit epsilon)
- GTF3C2 (general transcription factor IIIC subunit 2)
- PIN1 (peptidylprolyl cis/trans isomerase, NIMA-interacting 1)
- GAPDH (glyceraldehyde-3-phosphate dehydrogenase)
- GTSE1 (G2 and S-phase expressed 1)
- ARHGAP25 (Rho GTPase activating protein 25)
- DUSP3 (dual specificity phosphatase 3)
- CREB3L1 (cAMP responsive element binding protein 3 like 1)
- ACSBG1 (acyl-CoA synthetase bubblegum family member 1)
- EHMT1 (euchromatic histone lysine methyltransferase 1)
- BTD (biotinidase)
- CLEC4M (C-type lectin domain family 4 member M)
- NRIP1 (nuclear receptor interacting protein 1)
- CCL5 (C-C motif chemokine ligand 5)
- ARPC2 (actin related protein 2/3 complex subunit 2)
- NUDT21 (nudix hydrolase 21)
- LHCGR (luteinizing hormone/choriogonadotropin receptor)
- UCP3 (uncoupling protein 3)
- AP1M2 (adaptor related protein complex 1 subunit mu 2)
